Set: Cooperative Nras Transformation Mek GSE96758 2
Species: Mus musculus
Database: Enrichr library RNAseq Automatic GEO Signatures Mouse
Study: GSE96758
Set type: genes differentially expressed between conditions of a GEO RNA-seq study

Up-regulated or higher (250):
Ust, Fyn, Tjp1, Zfyve28, Clec4e, Pde10a, Apol9a, Rgs2, Sirpd, Klri2, Eef1a1, Cd180, Ms4a4c, Peli1, Fzd1, Macroh2a1, Ms4a6c, Synpo, Kcnj5, I830077J02Rik, Mpeg1, Rgl1, Itga8, Klf16, Efhd2,
Lgals1, Sema3d, Mtmr1, Scimp, F2rl2, Sh2d1b1, Elavl1, Pip4k2a, Rtn4rl1, Lmnb1, Emp1, Lrrc25, GM14548, Rpsa, Gcsam, Lmo1, Hspb9, Gm8891, S100a6, Myadml2, Nrp1, Gp5, Dennd6a, Hck, Slc15a3,
Sh2d2a, Gm11353, Gem, Dhrs9, Fosb, AI607873, A530064D06RIK, Gm2a, Pf4, Pld4, Lifr, Or10x4, Rps3, Fcrl1, Anxa2, Gpr35, Klrd1, Trat1, Lyz1, Kif21b, Col19a1, Lgals3, H2-Oa, Cdh17, Zfp1003,
Tuba8, Tmem156, Atp4a, Atp2a1, Fhod3, Gm5111, Satb1, Cpa3, Lipt2, H2ac12, Mrgpra9, Sprr2a2, Ciita, Fgf13, Rasgrp4, Ccni, P2ry1, Cysltr1, Btg2, Ankrd6, Ccnd1, Klf2, Slc24a3, Tprg1l, Plxdc1,
Itgb7, Egfl7, Zap70, Evl, Gimap7, Dse, Ptpro, Nsg2, Itgb2, Etv4, Dhrs3, Jund, H2-Ob, Cd52, Marchf1, Smap2, Gpr174, Tesc, Slc11a1, Adam19, Rhbdl3, Slco3a1, Mylk3, Gm3940, Jaml,
Plac8, Cxcr2, Tle3, H2-Aa, Tifab, Btg1, Gata1, Tnfaip8l2, Tac4, Gria2, Tox2, Ms4a2, Pi16, P2ry10, Itgax, Mrgpra2b, Ifi27l2a, Lats2, Ighv1-74, Smco1, CR936839.1, Dscam, Tespa1, Cd93, Nrip1,
Crip1, Trim59, Acot6, Btla, Gpr33, Ccr2, Ighv1-73, Tmsb4x, Tnfsf8, Rnf145, Megf10, Bpnt2, Cd53, Kcne3, Rgs10, Id2, Speer1h, Clec4d, Mta3, Cd7, Pax8, Kmo, Cox6a2, Rmi2, Ddx17,
Zfp217, Cd300lg, Rapsn, Tmpo, Irag1, Psap, IL1F9, Hopx, Arl4c, Pirb, Nfil3, Mfsd2b, Sez6l, Drc7, Cst7, Ptger2, Clec4a2, Epm2a, Ear2, Cldn1, Sh3bgrl3, Lat2, Tyrobp, Robo3, Gns,
Tpm4, Galnt3, Rab5c, Gzma, Nkg7, Depp1, H2bc13, GM28048, Ahnak, Mpzl3, Plbd1, Mn1, Tlr13, Cd48, S100a10, Atf3, Pid1, Pdzph1, Ighv1-23, Tlr12, Sun2, Fcer1g, Mcub, Phf11c, Cxcr3,
Ccl6, Siglecf, Acvrl1, Ppm1b, Speer1j, Gm5960, Plp2, Dpysl2, Bach2, Csrp3, Gm44431, Cxcr6, Rab19, Prex1, Il10ra, Adam8, Tapt1, Ly6a2, RP23-92D22.3, AB124611, Klf3, Bex6, Padi2, Ppfia4, St8sia1

Down-regulated or lower (250):
1700003E16Rik, Abca5, Abcg3, Acsbg1, Adam22, Adamts12, Adgre5, Alpl, Apbb1, Arhgap29, Arhgap8, Arhgef16, Armh4, Art4, Bace2, BC067074, Bcl6b, Bdh2, Bhlhe40, Bmal1, Bmerb1, Bpifb5, C1qtnf1, C1rl, Cacna1h,
Camkk1, Cbs, Ccdc60, Ccl19-ps4, Cd209f, Cdcp1, Cfap57, Chad, Chst1, Cish, Clec1a, Clic3, Clip3, Col16a1, Col1a2, Col4a5, Creb5, Csgalnact1, Cx3cl1, Cyp26b1, Cyp7b1, D630039A03Rik, Derl3, Dixdc1, Dlg2,
Dll4, Dok7, Dsg2, Dync1i1, Edar, Efna1, Ephb4, Eps8l2, Evc, Evc2, F11r, F2, Fam110c, Fam13a, Fbxo16, Fgd5, Fhl1, Fkbp10, Flrt3, Foxa3, Fut1, Fyb2, Fzd3, Gabra4, Gbp10,
Gbp4, Gbp6, Gbp9, GM10801, Gm12183, Gm2163, Gm28035, Gm8806, Gpm6a, Gpr165, Grb10, Greb1, Grm1, H2-T3, Hbb-bs, Hid1, Hmox1, Hspb8, Hspd1-ps3, Htr2a, Ighg3, Ighj2, Ighm, Ighv1-61, Ighv11-2,
Igkc, Igkj1, Igkj2, Igkj4, Igkj5, Igkv14-126, Igkv4-59, Igkv4-91, Igkv6-17, Igkv9-120, Iglc2, Iglv1, Iglv2, Ikzf4, Il10, Irf4, Jam2, Jam3, Jchain, Kcnk5, Kif6, Kirrel1, Klhl13, Krt8, Lama4,
Ldb2, Ldhb, Lhcgr, Lif, Lmo7, Lrrc9, Lurap1, Luzp2, Ly6k, Lyplal1, Mecom, Micu1, Mmp16, Mpdz, Mpl, Mrc2, Mroh7, Myh10, Myo5c, Myof, Myom1, Nbea, Ncam2, Ncr3-ps, Ndn,
Ndrg4, Neo1, Arc, Noxa1, Nrap, Nrk, Nsg1, Nwd1, Obscn, Ocln, Ophn1, P2rx1, P2rx6, Pak3, Panx2, Pdk4, Pgap4, Phldb2, Pkhd1l1, Plag1, Plekhg6, Plk2, Pls1, Plxdc2, Plxnb1,
Pou2af1, Ppp2r2b, Prdm1, Prdm16, Prkaa2, Prmt5, Procr, Pgf, Ptgs1, Ptn, Rasl12, Rbp1, Reln, Rilp, Rimbp2, Rnf17, Rpl36a-ps3, Rprm, Rps6ka6, Rtkn, Sardh, Scp2-ps2, Scrn1, Sdc2, Sdk1,
Serpinh1, Sfrp1, Sh3yl1, Shisa9, Slc13a2, Slc16a12, Slc17a8, Slc24a5, Slc4a3, Slc6a15, Slit2, Smtnl1, Snrpn, Socs2, Sox6, Spata31f1a, Spin4, Spon1, Sspn, Stard13, Syn3, Syt14, Sytl5, Tacr1, Tbxas1,
Tcaf1, Tcaf2, Tek, Tent5c, Tfpi, Tgfb3, Tgm2, Thbs1, Tie1, Timp3, Tle2, Tmem47, Tmt1b, Tns2, Trgc1, Trpc6, Tsc22d3, Tspan12, Ttc39b, Upp1, Vasn, Vipr2, Zfp354a, Zfp612, Znrf3
